Organism: Mus musculus (genes given as human orthologs)
Source: ChEA3 benchmark signatures
Content: genes that go down after a single transcription factor is knocked out, knocked down or overexpressed (GEO study)

Genes (198):
PCP4L1, FGA, INSYN2B, P2RY12, DGAT2, IRF2BPL, CD300LF, ITIH3, CD177, KDM5D, PLG, UTY, MS4A3, TRGV2, RGN, ARL14EPL, MMD, AHSG, HP, APOA1, HHEX, ALDOB, ADPGK, ITGA2, BPNT1,
MIA2, HOXC6, ERG, UBA5, MIR484, KRT8, CADM1, RBP4, ALDH1A1, LCP1, MMP8, ALB, ITGA1, APOE, MEST, FGB, DUSP4, LY75, EPX, TEX29, CLEC5A, PRKCB, APOH, CYBB, KRTAP4-1,
TAC1, APOC1, GRIA3, MIRLET7G, SYTL4, INHBA, PZP, TMEM98, HDC, AASS, KLHL6, UPK2, ANKRD22, APOB, ANGPTL3, CST7, MIR483, CLDN1, TNFSF8, C3, AKT1S1, TBX21, NCF1, CCDC68, TRIM32,
PAH, LRRC9, ARHGEF6, THBS1, TLR6, ABCD2, ITIH2, TSPAN2, OLFM4, CD3D, ALOX5AP, PRG3, PLCG2, AMBP, SLC22A15, PPP1R1A, ITIH4, CASTOR2, MIRLET7B, GC, SLC31A2, FAM107B, ID2, LTF, AADAC,
DHDH, MIR328, MIR181D, FMR1NB, GDA, H19, SPI1, GZMB, KCNJ14, PARP8, HSD17B2, CD274, SNTB1, CD93, PTGER2, LIN28A, MIR335, PRG2, FOXB1, NT5E, AFP, GCA, CPNE2, SERPINA6, P2RX1,
GBE1, DDX3Y, ARHGAP28, SRGN, MPST, C8B, DHRS3, IL5, FABP1, STAG3, PEDS1, IGLL1, OTC, SNORD14D, PLBD1, GSTA3, GPR35, PPP2R5B, PLOD1, RAC2, ANXA3, PGLYRP1, AMY1A, ARL6IP1, SEMA6D,
IL15, CAMP, CCL3, MIR532, AOAH, LCN2, MID1, MMRN1, SYNE1, ATP1B1, ELANE, FOXB2, ARRDC3, BCDIN3D, TTC39C, APOA2, ANTXR2, MS4A2, IRAK3, TREM1, ALOX15, BCHE, FMO5, RGS2, INSM1,
DACH1, MIR188, ALOX5, IPCEF1, NR2F6, ORM1, CD63, TMEM50B, ABCA13, TTR, TCN2, DGKA, IL1R2, KNG1, SLCO4C1, DRAM1, SOX15, C12orf57, FMNL2, MRC1, OAZ2, FGG, MGAM

Experiment: KLF3 KO MOUSE GSE35592 CREEDSID GENE 2674 DOWN
